Gene set: ZNF217
Species: Homo sapiens
Database: Harmonizome dataset CM4AI KOLF21J CRISPRi Gene Perturbation Atlas
Description: zinc finger protein 217.  (NCBI Entrez Gene Database, 7764)
Set type: gene perturbation
Association: gene-gene perturbation associations by differential expression of gene A following perturbation of gene B
Measurement: gene expression by RNA-seq

Increased expression (293):
SLC46A3, BIRC3, CACNG1, TDRD9, SLC28A2, KCNE1, CD69, TTLL2, MAGED4, TAS2R13, THSD1, SP5, LYNX1, MANSC4, PLCH2, CD19, PLIN4, AKR1C4, HGD, CLEC19A, OSR2, REPS2, KCNJ8, KCNJ4, SYCP3,
FAM90A1, OR5AN1, SPACA3, ITIH6, LPA, POPDC2, ZNF396, CHRDL2, CLNK, CDCP2, TMEM215, AHSG, PGPEP1L, ADAM20, PF4V1, NLRP9, GPD1, SPINT4, SPON2, HIC1, TMEM132C, FAM9B, OR6J1, LEP, FAM161B,
TWIST1, EBI3, TMEM52B, MRGPRX3, SPNS3, SPMIP9, MYH7, FIMP1, TAF9B, SLC2A5, APOBEC3H, OR9H1, ASB9, C10orf53, GRAP, ARMCX5-GPRASP2, ARL14EPL, PNLIPRP3, MT3, ACP3, KIF1C-AS1, DEFB109B, C20orf204, SMIM31, SERTM2,
LHFPL7, TUBB8B, AJM1, DIPK2B, GASK1B, CPHXL2, SDR16C5, POU2F3, ACE2, CDX1, SLC35D3, PLCXD3, SCARA5, P2RY6, WEE2, RNF17, CHADL, SLC5A7, CHRND, CHRNG, ARL5C, CFAP99, CLIP4, SHC4, PLEK2,
SAA2, SBSN, OPLAH, KCNT1, BHLHA9, ZIC4, MSX1, CD79A, LIX1, SLC26A4, FOXR1, KCNK9, RSPH10B, PCDHGA4, PCDHGA7, HCK, DSC1, GRIN3B, TEX12, SPATA9, CHRNA6, ZC3H11D, C16orf78, C11orf16, SOWAHA,
IGFBP3, OR56A3, OR56A4, GP2, CERS3, C11orf96, ETNPPL, C2orf66, ERMAP, OCM, TF, KCNA5, LMX1A, CSHL1, DRC7, BTG4, SLC36A2, GOLGA8K, CCDC170, ITGAM, ITGAL, PLA2G2C, SERPINB2, TPPP3, ZNF703,
DMRT1, NR5A1, CTSE, OR5B2, CSF1R, TM4SF19, NYX, SPATA17, TRHR, PIK3R6, CCDC159, KCNH3, SNTN, C10orf120, CSF3R, ZMYND15, ASAH2, AQP1, OR13A1, PATE2, AGR3, TBC1D28, CALML5, TMEM132E, ST18,
PLGLB1, MAEL, ABCA12, EPX, ATAD3C, KCNQ1, STARD10, CFAP77, MGAT4C, IARS2, EXOSC7, AGBL4, NOXRED1, DTYMK, BHMT, LIF, MAP3K7, TANK, SPMAP2L, EIF3L, AFF3, H3-3A, PUM3, NRP2, RHBDD3,
GPRIN2, RPS15, CALR, MTNR1A, CARD14, TNS1-AS1, GPR171, HIGD1B, PIGBOS1, PDGFRA, PRMT2, PBX1, ABHD14B, NDUFB3, MTCL1, RPP38, SOX9, TCEAL7, PRKCH, RBM4B, TRPC4, CFAP74, FAM107A, TRPV2, PCDH7,
MED13, WDTC1, RHOH, SLC12A6, HPCAL1, GRIK2, PKIG, ACTL8, RETREG1, SHROOM3, GRIA4, ZNF689, RPL9, ITGB4, DIAPH3, PIGS, CHST7, CRABP1, MMP23B, FBP1, WDR73, C22orf23, UBP1, PLXND1, KIAA0513,
COX5B, UBE2K, ZNF335, GLT8D2, NIBAN2, AGAP9, STOX2, TSPAN11, RGS7, RGL1, SRR, NFIA, OTULINL, FEZF1, HABP4, TRMT9B, GPM6A, CBX5, EEF1A2, NEXMIF, DPF2, TULP1, RTL8A, ZFP69, SARS1,
RPL5, TP53BP2, CNOT3, RNF7, BAZ1B, ZCCHC14, MFGE8, MLEC, CGREF1, EEF1A1, TPMT, KIF5C, IRF7, MSRB1, ANKRD34B, UNC13B, UQCR10, FREM2

Decreased expression (151):
C2orf15, FOXL2, SMTNL1, ZNF816, FGF20, FSIP1, NKD2, CCDC158, PPP4R3B, TRPV3, SLC23A3, MUC1, TTLL10, SLC26A3, GRHL3, NACA2, NLRP10, RBP4, BCAS1, GSTT2, TMC2, CRYGS, NPIPA7, PSORS1C1, ZNF324B,
PRSS50, IL12A, SHISA7, GALNT9, PIH1D2, ITGA11, CFAP52, UBE2QL1, CLEC4A, PCP4L1, IQUB, MYH3, PNLIPRP2, CCNA1, SPACA9, ACSS1, SAXO4, SPDYE17, ANKRD55, IZUMO1, LTC4S, ENTPD3, TAS2R31, VWA7, ZNF177,
PCDHB12, PYDC1, LCN10, GOLGA6L4, RNF113B, SPMIP4, ABCC6, GALNT4, RPL11, FBXO41, CAPRIN1, GEMIN7, CCL2, TMEM154, ADAMTS7, KLC2, GLI4, HLA-C, SSBP4, CUL9, SLC7A10, SNX33, RRP9, RPGRIP1L, PAM16,
TRMO, TERF1, CAMK1D, MICB, ZNF48, DDX46, FAM151B, THAP6, TRMT44, GNE, RYR1, L1CAM, CARD8, FAXDC2, LCP1, GLRB, RNF111, NOL3, ASIC1, SLC25A39, UBOX5, SPMIP2, UBE2M, PCDHGA8, ZNF570,
TBC1D3L, C2CD2L, SLC6A3, EMILIN1, VPS4B, ADISSP, ZNF546, PDLIM4, PNPLA8, GABRQ, SNX24, MEGF11, ZNF688, SELENOT, TM7SF3, CIC, ARHGAP33, METTL16, SH3BP4, VILL, ZNF547, ZNF589, ZNF302, SNX1, COMMD7,
AFTPH, SYN1, SSB, LACTB, WDR62, CD2BP2, BFAR, LIN7C, PNP, AGAP6, MED24, DDIT4L, GPCPD1, PDK2, XTBD1, ZDHHC14, MYCN, MXRA8, NKIRAS2, NDUFB2, GNG3, THOC6, CNNM2, PSMD13, MICA,
BRWD3
